# LJP007 A549 24H-CGP-60474-0.04

Organism: Homo sapiens
Source: Enrichr library LINCS L1000 Chem Pert
Set type: genes differentially expressed after treatment with a drug or compound
Resource: https://clue.io/

Up-regulated or higher (51):
ADD3 CTSS EGR1 ERLIN2 ESR1 ASPN CD24 SLC14A1 COL1A2 DEPTOR LRRC17 GAS6 IDO1 CD74 HLA-E PLAAT4 SFRP4 GPX3 HLA-B TMT1A TXNIP SLC6A8 ATP6V1D EMP1 RGS10
XIST ORM1 ZSCAN18 PDGFA SULF1 SCPEP1 LIN28A CILP FST CD9 CTSO CAPG PLS3 STC1 ST6GALNAC2 SELENOP GDF3 LAMP2 PLAU TTC3 IRF6 CCNA1 MXRA5 RHOV ATF3
PRKCI

Down-regulated or lower (34):
AKAP12 ATP1B1 BCL6 CXCL14 CXCL5 DDX39A EIF5A GLOD4 GLRX GRWD1 HMGCS1 HSPA8 ID2 KRT10 KRT14 MAGEA3 MAGEA6 NR2F2 NUP62 PAPSS2 PCNA PDHX PDS5A PLCB4 RARRES1
RPS6KA3 S100P SLC12A2 SYNM TCN1 TGFBI TLE4 TM4SF1 UBE2C
